LJP005 SKBR3 3H-CGP-60474-1.11
Homo sapiens, Enrichr library LINCS L1000 Chem Pert

Set type: genes differentially expressed after treatment with a drug or compound
Resource: https://clue.io/

Up-regulated or higher (61):
- ABAT (4-aminobutyrate aminotransferase)
- ALDH1A3 (aldehyde dehydrogenase 1 family member A3)
- ALDH3A2 (aldehyde dehydrogenase 3 family member A2)
- ALDOB (aldolase, fructose-bisphosphate B)
- ANK3 (ankyrin 3)
- AOC1 (amine oxidase copper containing 1)
- CD47 (CD47 molecule)
- CFB (complement factor B)
- CHI3L2 (chitinase 3 like 2)
- CLDN10 (claudin 10)
- CNPY3 (canopy FGF signaling regulator 3)
- COL9A3 (collagen type IX alpha 3 chain)
- COTL1 (coactosin like F-actin binding protein 1)
- CYBA (cytochrome b-245 alpha chain)
- EMID1 (EMI domain containing 1)
- FOLR1 (folate receptor alpha)
- FOSB (FosB proto-oncogene, AP-1 transcription factor subunit)
- GAP43 (growth associated protein 43)
- GMDS (GDP-mannose 4,6-dehydratase)
- GPM6A (glycoprotein M6A)
- GPRC5B (G protein-coupled receptor class C group 5 member B)
- GPX3 (glutathione peroxidase 3)
- HSD17B4 (hydroxysteroid 17-beta dehydrogenase 4)
- IFIT1 (interferon induced protein with tetratricopeptide repeats 1)
- IGFBP2 (insulin like growth factor binding protein 2)
- ISG15 (ISG15 ubiquitin like modifier)
- ITM2C (integral membrane protein 2C)
- JAM3 (junctional adhesion molecule 3)
- MAB21L2 (mab-21 like 2)
- MAL (mal, T cell differentiation protein (MAL blood group))
- MAOA (monoamine oxidase A)
- MSRA (methionine sulfoxide reductase A)
- MSRB1 (methionine sulfoxide reductase B1)
- MT1M (metallothionein 1M)
- MX2 (MX dynamin like GTPase 2)
- MYCN (MYCN proto-oncogene, bHLH transcription factor)
- NEBL (nebulette)
- NREP (neuronal regeneration related protein)
- NTS (neurotensin)
- PCK1 (phosphoenolpyruvate carboxykinase 1)
- PCOLCE2 (procollagen C-endopeptidase enhancer 2)
- PLA2G2A (phospholipase A2 group IIA)
- PRAME (PRAME nuclear receptor transcriptional regulator)
- RCBTB2 (RCC1 and BTB domain containing protein 2)
- RETREG1 (reticulophagy regulator 1)
- SDC2 (syndecan 2)
- SERPINA3 (serpin family A member 3)
- SERPINE2 (serpin family E member 2)
- SLC1A1 (solute carrier family 1 member 1)
- SLC39A8 (solute carrier family 39 member 8)
- SLC4A4 (solute carrier family 4 member 4)
- SORD (sorbitol dehydrogenase)
- SRPX (sushi repeat containing protein X-linked)
- STC1 (stanniocalcin 1)
- SULT1A1 (sulfotransferase family 1A member 1)
- SULT1C2 (sulfotransferase family 1C member 2)
- TRD (T cell receptor delta locus)
- TSPAN6 (tetraspanin 6)
- VNN1 (vanin 1)
- VWA5A (von Willebrand factor A domain containing 5A)
- WIF1 (Wnt inhibitory factor 1)

Down-regulated or lower (89):
ADO, AHNAK2, AMIGO2, AURKA, AZGP1, BTG1, CASP2, CCNF, CDC25A, CDC42EP4, CDCA4, CDKN1B, CDKN2AIP, CEBPB, DDIT4, DNAJB1, DNTTIP2, EIF1AX, ETS2, FOXO1, GABPB1, GADD45A, GATA2, GSPT2, HERPUD1,
HES1, ID1, ID2, IER2, IER3, IER5, IGHM, IGKC, IGKV4-1, IGL, INHBB, JAG1, JCHAIN, KBTBD2, KLK10, KRT13, KRT14, KRT15, KRT16, KRT17, KRT23, KRT5, KRT6A, KRT6B, MAFF,
MAT2A, MCL1, MKNK2, MMP12, MYC, NET1, NFKBIA, NRIP1, NUP62, NXT1, PFKFB3, PHLDA1, RAP2B, RGCC, RRS1, S100A2, S100A7, SAP30, SERPINB5, SFN, SLC19A2, SLC30A1, SLC7A5, SOX9, SPRR1B,
SUV39H1, TACSTD2, TBX3, TGIF1, TIPARP, TLE1, TPBG, TRIM29, TSC22D2, TUBA4A, TUBB6, WEE1, XBP1, ZFP36L2
